Organism: Homo sapiens
Source: Harmonizome dataset LINCS L1000 CMAP Chemical Perturbation Consensus Signatures
Set type: small molecule perturbation
Association: gene-small molecule associations by differential expression of gene following small molecule perturbation
Measurement: gene expression by L1000 assay

Increased expression (54):
- SYNGR3 (synaptogyrin 3)
- DZANK1 (double zinc ribbon and ankyrin repeat domains 1)
- ZFHX2 (zinc finger homeobox 2)
- TBX19 (T-box transcription factor 19)
- TCL1B (TCL1 family AKT coactivator B)
- FHIT (fragile histidine triad diadenosine triphosphatase)
- EPB41L5 (erythrocyte membrane protein band 4.1 like 5)
- CARD8 (caspase recruitment domain family member 8)
- ACRV1 (acrosomal vesicle protein 1)
- EFCAB6 (EF-hand calcium binding domain 6)
- NOX5 (NADPH oxidase 5)
- CSF2 (colony stimulating factor 2)
- CETN1 (centrin 1)
- GRM6 (glutamate metabotropic receptor 6)
- GHRHR (growth hormone releasing hormone receptor)
- PACRG (parkin coregulated)
- ZMYND10 (zinc finger MYND-type containing 10)
- RPRM (reprimo, TP53 dependent G2 arrest mediator homolog)
- TIE1 (tyrosine kinase with immunoglobulin like and EGF like domains 1)
- RAG1 (recombination activating 1)
- MTSS1 (MTSS I-BAR domain containing 1)
- PNKP (polynucleotide kinase 3'-phosphatase)
- SEC31B (SEC31 homolog B, COPII component)
- STAG3 (STAG3 cohesin complex component)
- DNAH9 (dynein axonemal heavy chain 9)
- TESMIN (testis expressed metallothionein like protein)
- COL4A5 (collagen type IV alpha 5 chain)
- SLC15A2 (solute carrier family 15 member 2)
- MYH10 (myosin heavy chain 10)
- PRPS1 (phosphoribosyl pyrophosphate synthetase 1)
- REEP2 (receptor accessory protein 2)
- RHEBP1 (RHEB pseudogene 1)
- KIF16B (kinesin family member 16B)
- FKBP6 (FKBP prolyl isomerase family member 6 (inactive))
- ERG (ETS transcription factor ERG)
- SLC34A1 (solute carrier family 34 member 1)
- RET (ret proto-oncogene)
- TBC1D9 (TBC1 domain family member 9)
- APOC2 (apolipoprotein C2)
- DNAI1 (dynein axonemal intermediate chain 1)
- MAP3K7 (mitogen-activated protein kinase kinase kinase 7)
- SNX5 (sorting nexin 5)
- BRINP2 (BMP/retinoic acid inducible neural specific 2)
- CCL16 (C-C motif chemokine ligand 16)
- CD33 (CD33 molecule)
- PSTPIP1 (proline-serine-threonine phosphatase interacting protein 1)
- TRPV5 (transient receptor potential cation channel subfamily V member 5)
- LINC00652 (long independently transcribed non-coding RNA 652)
- SOX11 (SRY-box transcription factor 11)
- DZIP3 (DAZ interacting zinc finger protein 3)
- PLCG2 (phospholipase C gamma 2)
- C1QA (complement C1q A chain)
- STARD8 (StAR related lipid transfer domain containing 8)
- ME1 (malic enzyme 1)

Decreased expression (45):
HS2ST1, LRRC41, NR2F6, PTPN4, PGAM1, SUV39H1, CCNI, CBX7, PTPN14, CALB1, LZTS1, ABHD5, NFE2, CDR1, UGT2B17, ATP2B1, SRD5A3, SSX2IP, PELO, CXCL5, PRDX2, STUB1, TUBB1, CHTOP, SLCO3A1,
WNT5A, GAS2L1, NCS1, C1GALT1, SLC10A3, GPR88, PORCN, CXCR2, STAT5B, GARS1, CER1, HOXB9, ST18, ID4, KLHL7, CTBS, RPL41, ASCL2, SLC2A6, TRIM2

Set: BRD-K78719595
